Gene set: CPC009 PC3 6H-BRD-K28366633-10.0
Species: Homo sapiens
Database: Enrichr library LINCS L1000 Chem Pert
Set type: genes differentially expressed after treatment with a drug or compound
Resource: https://clue.io/

Up-regulated or higher (32):
ADH5, AKAP9, ALDOB, APOOL, ATP6V1E1, BSPRY, CCDC91, DICER1, DOCK9, DVL1, EDA, EIF5B, EPHB2, FN1, GPR22, HNF4G, HOMER2, HSP90B1, HSPH1, IGHM, KRT4, MELK, NR0B1, NR0B2, PIP4K2C,
POLG2, PTK2B, SMC1A, SMNDC1, TMEM258, UBE3B, ZNF586

Down-regulated or lower (20):
FUBP1, H2BC8, LSR, ACSBG1, DPYD, NPRL2, HLA-DMA, DAXX, ZNF862, CNOT4, EYA2, ARHGAP25, ZNF91, SPAG7, LINC01565, OTUB1, DUSP3, DNAJB1, BCAT1, CARMIL1
